Gene list: GSE155031 6 V 1 DEXTRAN HUMAN
Species: Homo sapiens
Database: Enrichr library RummaGEO DrugPerturbations 2025
Study: GSE155031
Set type: genes differentially expressed after treatment with a drug or compound
Resource: https://rummageo.com/

Up-regulated or higher (90):
- ADGRG6 (adhesion G protein-coupled receptor G6)
- AJUBA (ajuba LIM protein)
- ALDH1L2 (aldehyde dehydrogenase 1 family member L2)
- ANKFN1 (ankyrin repeat and fibronectin type III domain containing 1)
- ANKRD1 (ankyrin repeat domain 1)
- ARL14EPL (ARF like GTPase 14 effector protein like)
- ASNS (asparagine synthetase (glutamine-hydrolyzing))
- ATF3 (activating transcription factor 3)
- ATF4 (activating transcription factor 4)
- BEST1 (bestrophin 1)
- BHLHE40 (basic helix-loop-helix family member e40)
- BLTP3A (bridge-like lipid transfer protein family member 3A)
- CALCB (calcitonin related polypeptide beta)
- CSNK2A3 (casein kinase 2 alpha 3)
- DDIT3 (DNA damage inducible transcript 3)
- DDIT4 (DNA damage inducible transcript 4)
- DSCAM (DS cell adhesion molecule)
- EGR1 (early growth response 1)
- EGR2 (early growth response 2)
- EGR3 (early growth response 3)
- ENTREP1 (endosomal transmembrane epsin interactor 1)
- ERN1 (endoplasmic reticulum to nucleus signaling 1)
- FAM161B (FAM161 centrosomal protein B)
- FOS (Fos proto-oncogene, AP-1 transcription factor subunit)
- FYN (FYN proto-oncogene, Src family tyrosine kinase)
- GARS1 (glycyl-tRNA synthetase 1)
- GOLT1A (golgi transport 1A)
- H1-6 (H1.6 linker histone, cluster member)
- H2BC11 (H2B clustered histone 11)
- H2BC4 (H2B clustered histone 4)
- HERPUD1 (homocysteine inducible ER protein with ubiquitin like domain 1)
- HMOX1 (heme oxygenase 1)
- HRK (harakiri, BCL2 interacting protein)
- HSPA6 (heat shock protein family A (Hsp70) member 6)
- IL1R1 (interleukin 1 receptor type 1)
- INHBE (inhibin subunit beta E)
- IP6K3 (inositol hexakisphosphate kinase 3)
- ITIH1 (inter-alpha-trypsin inhibitor heavy chain 1)
- JUN (Jun proto-oncogene, AP-1 transcription factor subunit)
- KAT6B (lysine acetyltransferase 6B)
- KLF10 (KLF transcription factor 10)
- LHX4 (LIM homeobox 4)
- LRRC37A2 (leucine rich repeat containing 37 member A2)
- LURAP1L (leucine rich adaptor protein 1 like)
- MAP2K5 (mitogen-activated protein kinase kinase 5)
- MOCOS (molybdenum cofactor sulfurase)
- MT1E (metallothionein 1E)
- MT1F (metallothionein 1F)
- MT1M (metallothionein 1M)
- MTHFD1L (methylenetetrahydrofolate dehydrogenase (NADP+ dependent) 1 like)
- MTHFD2 (methylenetetrahydrofolate dehydrogenase (NADP+ dependent) 2, methenyltetrahydrofolate cyclohydrolase)
- NIBAN1 (niban apoptosis regulator 1)
- NRIP1 (nuclear receptor interacting protein 1)
- NSUN4 (NOP2/Sun RNA methyltransferase 4)
- OCM (oncomodulin)
- PDK4 (pyruvate dehydrogenase kinase 4)
- PLAAT2 (phospholipase A and acyltransferase 2)
- PPP3CA (protein phosphatase 3 catalytic subunit alpha)
- PSAT1 (phosphoserine aminotransferase 1)
- PSG4 (pregnancy specific beta-1-glycoprotein 4)
- PSPH (phosphoserine phosphatase)
- RAB39B (RAB39B, member RAS oncogene family)
- RHEBL1 (RHEB like 1)
- SERPINB8 (serpin family B member 8)
- SH2D1B (SH2 domain containing 1B)
- SLC1A4 (solute carrier family 1 member 4)
- SLC30A1 (solute carrier family 30 member 1)
- SLC39A14 (solute carrier family 39 member 14)
- SLC7A11 (solute carrier family 7 member 11)
- SLC7A3 (solute carrier family 7 member 3)
- SPINK5 (serine peptidase inhibitor Kazal type 5)
- STC2 (stanniocalcin 2)
- STX16 (syntaxin 16)
- TMEM268 (transmembrane protein 268)
- TRIB3 (tribbles pseudokinase 3)
- TSC22D3 (TSC22 domain family member 3)
- TSTD2 (thiosulfate sulfurtransferase like domain containing 2)
- TXNIP (thioredoxin interacting protein)
- TXNL4B (thioredoxin like 4B)
- ULBP1 (UL16 binding protein 1)
- UTP4 (UTP4 small subunit processome component)
- VLDLR (very low density lipoprotein receptor)
- WDR31 (WD repeat domain 31)
- WIPF3 (WAS/WASL interacting protein family member 3)
- XBP1 (X-box binding protein 1)
- YARS1 (tyrosyl-tRNA synthetase 1)
- ZBTB2 (zinc finger and BTB domain containing 2)
- ZFAND2A (zinc finger AN1-type containing 2A)
- ZFP69B (ZFP69 zinc finger protein B)
- ZNF608 (zinc finger protein 608)

Down-regulated or lower (59):
- ABHD2 (abhydrolase domain containing 2, acylglycerol lipase)
- ALDH1A3 (aldehyde dehydrogenase 1 family member A3)
- BMP3 (bone morphogenetic protein 3)
- CHST11 (carbohydrate sulfotransferase 11)
- CLCN4 (Cl-/H+ antiporter 4)
- CSTF1 (cleavage stimulation factor subunit 1)
- DYNLL2 (dynein light chain LC8-type 2)
- F2R (coagulation factor II thrombin receptor)
- FAM124A (family with sequence similarity 124 member A)
- FAM153A (family with sequence similarity 153 member A)
- FOXG1 (forkhead box G1)
- GRID2 (glutamate ionotropic receptor delta type subunit 2)
- HAND1 (heart and neural crest derivatives expressed 1)
- HOXA6 (homeobox A6)
- HSPA2 (heat shock protein family A (Hsp70) member 2)
- HSPA8 (heat shock protein family A (Hsp70) member 8)
- JPT2 (Jupiter microtubule associated homolog 2)
- LPCAT1 (lysophosphatidylcholine acyltransferase 1)
- LRP8 (LDL receptor related protein 8)
- MAP3K21 (mitogen-activated protein kinase kinase kinase 21)
- MED20 (mediator complex subunit 20)
- MTMR4 (myotubularin related protein 4)
- MYMK (myomaker, myoblast fusion factor)
- NEUROG2 (neurogenin 2)
- OR10G4 (olfactory receptor family 10 subfamily G member 4)
- P2RY13 (purinergic receptor P2Y13)
- PCDHAC2 (protocadherin alpha subfamily C, 2)
- PIK3R3 (phosphoinositide-3-kinase regulatory subunit 3)
- PPP1R3B (protein phosphatase 1 regulatory subunit 3B)
- PRICKLE1 (prickle planar cell polarity protein 1)
- PTPRJ (protein tyrosine phosphatase receptor type J)
- PUDP (pseudouridine 5'-phosphatase)
- PXYLP1 (2-phosphoxylose phosphatase 1)
- RASSF2 (Ras association domain family member 2)
- RBM12 (RNA binding motif protein 12)
- RTF1 (RTF1 homolog, Paf1/RNA polymerase II complex component)
- S1PR3 (sphingosine-1-phosphate receptor 3)
- SACK1D (scaffolding CK1 anchoring protein D)
- SFRP1 (secreted frizzled related protein 1)
- SKI (SKI proto-oncogene)
- SNX20 (sorting nexin 20)
- SPRING1 (SREBF pathway regulator in golgi 1)
- SRRM4 (serine/arginine repetitive matrix 4)
- SSTR2 (somatostatin receptor 2)
- SYNM (synemin)
- TCFL5 (transcription factor like 5)
- TFAP2B (transcription factor AP-2 beta)
- THAP11 (THAP domain containing 11)
- TIMP3 (TIMP metallopeptidase inhibitor 3)
- TJP3 (tight junction protein 3)
- TLE4 (TLE family member 4, transcriptional corepressor)
- TMEM169 (transmembrane protein 169)
- TMEM52B (transmembrane protein 52B)
- TMSB4X (thymosin beta 4 X-linked)
- TRIL (TLR4 interactor with leucine rich repeats)
- TRIP13 (thyroid hormone receptor interactor 13)
- UBE2QL1 (ubiquitin conjugating enzyme E2 QL1)
- VANGL1 (VANGL planar cell polarity protein 1)
- YWHAH (tyrosine 3-monooxygenase/tryptophan 5-monooxygenase activation protein eta)
